Gene set: BRD-K22227508_l-ornithine, n5-[imino(methylamino)methyl]-[cas]_A549_6.0_h_10.0_um
Species: Homo sapiens
Database: Harmonizome dataset LINCS L1000 CMAP Signatures of Differentially Expressed Genes for Small Molecules
Set type: small molecule perturbation
Association: gene-small molecule associations by differential expression of gene following small molecule perturbation
Measurement: gene expression by L1000 assay

Increased expression (128):
- CLEC2B (C-type lectin domain family 2 member B)
- TGFB3 (transforming growth factor beta 3)
- NPTX2 (neuronal pentraxin 2)
- GALNT3 (polypeptide N-acetylgalactosaminyltransferase 3)
- KIT (KIT proto-oncogene, receptor tyrosine kinase)
- PLAU (plasminogen activator, urokinase)
- CPE (carboxypeptidase E)
- SNX7 (sorting nexin 7)
- RFTN1 (raftlin, lipid raft linker 1)
- ESRP1 (epithelial splicing regulatory protein 1)
- PBX3 (PBX homeobox 3)
- RPS5 (ribosomal protein S5)
- LRRC17 (leucine rich repeat containing 17)
- CADM1 (cell adhesion molecule 1)
- SPINK1 (serine peptidase inhibitor Kazal type 1)
- ACTG2 (actin gamma 2, smooth muscle)
- HMGCR (3-hydroxy-3-methylglutaryl-CoA reductase)
- SST (somatostatin)
- 1060P11.3
- DKK3 (dickkopf Wnt signaling pathway inhibitor 3)
- CORO1A (coronin 1A)
- IGFBP5 (insulin like growth factor binding protein 5)
- DACT1 (dishevelled binding antagonist of beta catenin 1)
- KRT19 (keratin 19)
- AEBP1 (AE binding protein 1)
- RB1 (RB transcriptional corepressor 1)
- ACAA1 (acetyl-CoA acyltransferase 1)
- KCNJ16 (potassium inwardly rectifying channel subfamily J member 16)
- RARRES2 (retinoic acid receptor responder 2)
- CDH11 (cadherin 11)
- SCN3A (sodium voltage-gated channel alpha subunit 3)
- CEP57 (centrosomal protein 57)
- MPPED2 (metallophosphoesterase domain containing 2)
- NTRK2 (neurotrophic receptor tyrosine kinase 2)
- DEPP1 (DEPP autophagy regulator 1)
- ABAT (4-aminobutyrate aminotransferase)
- INSIG1 (insulin induced gene 1)
- SCNN1A (sodium channel epithelial 1 subunit alpha)
- ASCL1 (achaete-scute family bHLH transcription factor 1)
- SPINT1 (serine peptidase inhibitor, Kunitz type 1)
- SCGB1D2 (secretoglobin family 1D member 2)
- DPYSL3 (dihydropyrimidinase like 3)
- MFAP5 (microfibril associated protein 5)
- TMEM176A (transmembrane protein 176A)
- HDAC9 (histone deacetylase 9)
- FEZ1 (fasciculation and elongation protein zeta 1)
- CDC42EP3 (CDC42 effector protein 3)
- GPM6B (glycoprotein M6B)
- SERPINA1 (serpin family A member 1)
- PDGFRA (platelet derived growth factor receptor alpha)
- SFRP4 (secreted frizzled related protein 4)
- APBB2 (amyloid beta precursor protein binding family B member 2)
- ENPP1 (ectonucleotide pyrophosphatase/phosphodiesterase 1)
- FAP (fibroblast activation protein alpha)
- LAPTM5 (lysosomal protein transmembrane 5)
- CHAC1 (ChaC glutathione specific gamma-glutamylcyclotransferase 1)
- HEY1 (hes related family bHLH transcription factor with YRPW motif 1)
- A2M (alpha-2-macroglobulin)
- IQGAP1 (IQ motif containing GTPase activating protein 1)
- PLN (phospholamban)
- RAB25 (RAB25, member RAS oncogene family)
- AKR1C3 (aldo-keto reductase family 1 member C3)
- CXCL12 (C-X-C motif chemokine ligand 12)
- ACKR3 (atypical chemokine receptor 3)
- ZNF589 (zinc finger protein 589)
- IL1B (interleukin 1 beta)
- RNASE6 (ribonuclease A family member 6)
- ADIRF (adipogenesis regulatory factor)
- AKR7A3 (aldo-keto reductase family 7 member A3)
- RNF125 (ring finger protein 125)
- TM9SF3 (transmembrane 9 superfamily member 3)
- ITM2A (integral membrane protein 2A)
- G0S2 (G0/G1 switch 2)
- COL8A2 (collagen type VIII alpha 2 chain)
- HTRA1 (HtrA serine peptidase 1)
- ALOX15B (arachidonate 15-lipoxygenase type B)
- ID1 (inhibitor of DNA binding 1)
- SGCE (sarcoglycan epsilon)
- IGL (immunoglobulin lambda locus)
- EPCAM (epithelial cell adhesion molecule)
- CHI3L1 (chitinase 3 like 1)
- SNCA (synuclein alpha)
- KCNK1 (potassium two pore domain channel subfamily K member 1)
- CDH1 (cadherin 1)
- VNN1 (vanin 1)
- CDC50B (cell division cycle 50 P4-ATPase accessory subunit B)
- HLA-DQB1 (major histocompatibility complex, class II, DQ beta 1)
- ROBO1 (roundabout guidance receptor 1)
- MAP7 (microtubule associated protein 7)
- TMEM176B (transmembrane protein 176B)
- ENOPH1 (enolase-phosphatase 1)
- MYL9 (myosin light chain 9)
- FRZB (frizzled related protein)
- GPX3 (glutathione peroxidase 3)
- GSTZ1 (glutathione S-transferase zeta 1)
- CX3CR1 (C-X3-C motif chemokine receptor 1)
- STON1 (stonin 1)
- ZNF91 (zinc finger protein 91)
- H2BC5 (H2B clustered histone 5)
- SC5D (sterol-C5-desaturase)
- FILIP1L (filamin A interacting protein 1 like)
- AZGP1 (alpha-2-glycoprotein 1, zinc-binding)
- SULF1 (sulfatase 1)
- NGRN (neugrin, neurite outgrowth associated)
- ATP11B (ATPase phospholipid transporting 11B (putative))
- NANOG (Nanog homeobox)
- PLS3 (plastin 3)
- FERMT1 (FERM domain containing kindlin 1)
- IL32 (interleukin 32)
- FST (follistatin)
- CEBPZ (CCAAT enhancer binding protein zeta)
- CCND2 (cyclin D2)
- BGN (biglycan)
- CD300A (CD300a molecule)
- PEG3 (paternally expressed 3)
- ALB (albumin)
- LRRC15 (leucine rich repeat containing 15)
- PEG10 (paternally expressed 10)
- THBS2 (thrombospondin 2)
- LIN28A (lin-28 RNA binding posttranscriptional regulator A)
- HOPX (HOP homeobox)
- PTK2B (protein tyrosine kinase 2 beta)
- XIST (X inactive specific transcript)
- CILP (cartilage intermediate layer protein)
- NR2F1 (nuclear receptor subfamily 2 group F member 1)
- SNAI2 (snail family transcriptional repressor 2)
- NRCAM (neuronal cell adhesion molecule)
- PTN (pleiotrophin)

Decreased expression (59):
AKR1B1, ALDH3A1, APOD, AQP3, BSCL2, BST2, CA12, CAPNS1, CCL18, CD81, CDKN1C, CDKN2C, CENPE, CLCN3, CLU, CSNK1A1, CSTA, DEFB1, EMP3, ENO2, EVL, FOLR1, GRB14, GRN, GSTA4,
KIF5B, LIMS1, LTBP3, LY6D, LY6E, MBOAT7, ME1, MTUS1, MUC5B, NETO2, NFE2L2, ODAM, PLAT, PLPP2, PMP22, PRAME, PRKCA, RARRES1, RPL39L, RRP12, SACS, SLC26A2, SLC5A6, SLPI, SNAPC1,
SPTBN1, TBC1D4, TCIM, TCN1, TGM2, TLCD3A, TSC22D1, TSPAN13, WFDC2
